Silenced gene: COTL1
Species: Homo sapiens
Database: CM4AI KOLF21J CRISPRi Gene Perturbation Atlas, Harmonizome

Up-regulated genes (229):
A3GALT2, ABRA, ACE2, ACSM2B, ACSM4, ACY3, ADAMTSL5, ADAT3, ADGRB2, ADH1A, AIPL1, AKR7L, AMIGO1, ANKRD34A, ANKRD62, ANP32D, APOD, ARHGAP20, ASDURF, ATP13A4, AVP, BEND4, BFSP2, BHMT2, BMX,
C1GALT1C1L, C2orf78, C3AR1, C5AR2, C8G, CAMK2B, CASP4, CATIP, CAV2, CCDC185, CCDC27, CCL27, CD2BP2, CD300LG, CD3E, CD8A, CEBPE, CEBPZ, CENPS, CFHR4, CHRM4, CKM, CLDN22, CLEC18A, CLN5,
CMTM4, COL8A2, COX6A2, CPA3, CRYBB2, CST4, CX3CL1, DMGDH, DOCK10, DYDC2, DYNLL2, EGR2, ELFN2, ENTPD2, ETV3L, EVPLL, EXOC4, FAM153A, FAM163A, FOXE1, GALNT5, GBP2, GDF7, GH1, GH2,
GHRH, GIMAP4, GIMAP8, GPD1, GPR150, GPR20, GPX5, H1-6, H1-8, H2BK1, HHAT, HLA-DQA1, HLA-DRB5, HNMT, HOGA1, HSPB2, HSPB9, HTN1, HUS1B, ICAM2, IFT57, IGSF5, IL19, IL31RA, IMPG2,
ING2, IPO11, ISM2, ITGB2, ITGBL1, ITPA, JAK3, KCNJ9, KCNT1, KLF8, KLK3, KRABD5, KRT14, KRTAP7-1, KYNU, LBX2, LCT, LOC124903372, LRRC15, LRRC61, LRRC74B, LRRCC1, LRRK2, MAGEB3, MCCC1,
MDC1, MECOM, MEIG1, MINDY4B, MRPL28, MRPL39, MT1A, MTM1, MUC16, MUCL3, MYBPC3, MYF6, MYLK2, NECTIN4, NPIPA6, NPR3, NTRK2, NUPR1, NUTM2F, NYX, OIT3, OOSP1, OR11A1, OR13A1, OR1R1,
OR2AT4, OR52E5, OR52K2, OR52N4, OR52N5, OTP, P2RX3, PADI6, PCDHGA2, PCDHGA9, PDCD1, PDE8B, PEBP4, PI16, PIGU, PIGZ, PLA1A, PLA2G4A, PLIN1, PMP2, PNPLA7, PRPF39, PRSS55, PSG8, PYHIN1,
QPCT, QPRT, RAB12, RAB17, RBMXL2, RERGL, RHOJ, RIMBP2, RNF213, RPRD1A, RRP1, RSPH10B2, RSPH14, RTL9, SAMD12, SCRT1, SEMA3B, SERPINA9, SLC22A24, SLC22A25, SLC25A40, SLC28A2, SLC30A2, SLC7A4, SNAPC4,
SNCG, SPATA31H1, SPDEF, SPDYE6, SPDYE8, SPINT3, SPTLC1, SYTL4, TAF9B, TCHHL1, TEX36, TF, TG, TLR8, TMEM161A, TRA2B, TTC13, UNC13C, VAX2, VCX3A, WASHC2C, WDCP, WFDC13, XPNPEP2, XYLT2,
ZNF492, ZNF593, ZNF648, ZSWIM9
